Organism: Homo sapiens
Source: Enrichr library L1000 Kinase and GPCR Perturbations
Set type: genes differentially expressed after knockdown, knockout, mutation or overexpression of the named gene
Resource: https://clue.io/

Up-regulated or higher (300):
ACVR2A, ADAM5, ADCY9, ADGRL4, AFAP1, ALG12, ALPI, ALX4, AMELX, ANGPTL4, ANKFY1, ANKRD1, AP1M2, APAF1, ARHGEF15, ARHGEF4, ARL15, ART4, ARVCF, ATF7, ATP6V1C1, ATXN3L, BAIAP3, BLZF1, C10orf95,
C3orf36, CA5B, CABIN1, CACNA2D1, CACNG5, CAPN11, CBARP, CBX2, CCAR2, CCDC33, CCDC81, CCDC87, CCDC93, CCZ1, CD93, CDADC1, CDK17, CEACAM21, CFAP46, CHAT, CHRM4, CHRM5, CHST5, CMKLR1, CNOT4,
CPLX2, CRYBA1, CTNND2, CYP1B1, CYP2A7P1, CYP2D6, CYP2U1, CYRIB, DGKB, DHX34, DIS3, DNAH17, DNAJC28, DRC11, DRD2, DRICH1, DTNA, DUSP21, DZIP3, EDN2, EED, EMX1, ENTPD5, EPB41L4A-DT, EPM2A,
ETFB, EVI5, FAM90A1, FETUB, FLJ11292, FN3K, FRMD1, G6PC2, GAB1, GABRD, GAD2, GADD45GIP1, GARNL3, GGTLC1, GINS4, GJD2, GLRB, GNL3LP1, GNRH2, GP5, GPR173, GPR25, GPR63, GPRC5B, GPX5,
GSTA1, GUCY1A2, HCG4B, HCG9, HCRTR2, HERC4, HIVEP3, HLA-DOA, HNRNPK, HOXA11, HPS5, HSPA1L, HTR1B, HTR4, IFNA1, IFT54, IGSF9B, IL17A, IL25, INHBC, INSRR, INTS3, IQCH, ITGB1, KCNA4,
KCNC1, KCNE2, KCNJ10, KCNK13, KCNQ2, KCTD14, KIF17, KIF21B, KIF24, KIF25-AS1, KIR2DL4, KMT2D, KRT8, KRTAP1-1, KTN1, LAMB4, LCOR, LGALS13, LIN37, LINS1, LOC100093698, LOC100287387, LOC100287483, LOC100507630, LSM4,
MAGIX, MAP9, MAPK4, MBD2, MBTD1, MLLT10, MLNR, MMP27, MRPL22, MT1H, MTMR10, MTRF1L, MUS81, MYH14, NCAM2, NDOR1, NECAB2, NEU2, NEUROG1, NFYC, NPBWR2, NPY2R, NPY6RP, NR4A3, OBSCN,
OPHN1, OPN1SW, OPRD1, OR1G1, OR2F2, PACS1, PARP8, PAX1, PAX2, PCDH11Y, PDE6B, PDHA2, PDPR, PDYN, PFDN6, PHF20, PIBF1, PIK3R3, PIK3R4, PKP2, PLA2R1, PLCH1, PMS2P4, POFUT2, POLR1E,
POU4F3, PPARA, PPBPP2, PPP1R13B, PPP1R14D, PPP1R2C, PPP2CA, PPP4R4, PRDM11, PRR34, PRRG3, PSG5, PSKH1, PVT1, PYGL, QSER1, RAD50, RADX, RAG2, RASAL2, RB1, RBBP9, RBMXL2, RECQL5, RFX1,
RFX3, RGS6, RHPN1-AS1, RNF17, RPL6, RPS26, RPS6KA6, RUSC2, SAMSN1, SERPINF2, SH3GL3, SHANK1, SIPA1L1, SIRT5, SLC12A4, SLC19A4P, SLC1A7, SLC28A2, SLC7A4, SLC8A1, SLFN12, SLITRK2, SLITRK3, SMARCA2, SOCS2,
SPAST, SPRR3, SPTBN5, SQSTM1, SSX7, STRN, TACR1, TACR3, TAS2R3, TBL1Y, TCP10L, TDRD12, TEX13B, TGFB2, THAP9, TIGD6, TMED10, TMSB4Y, TNP2, TREX2, TRIB3, TRMT61A, TRPC5, TTF2, TUB,
TUBB7P, TULP2, UBE2L6, ULK1, VPS50, VRK3, VRTN, VWA5A, WNK1, WSCD1, XIST, XRCC6, ZBED4, ZER1, ZNF34, ZNF362, ZNF391, ZNF440, ZNF471, ZNF473, ZNF480, ZNF507, ZNF549, ZNF780B, ZSCAN2

Down-regulated or lower (300):
KAT6B IST1 USP19 HFE FOXN1 MPST RAB4A PSME3 GUSB POLR2D ECHDC1 S100A12 PLCB4 COQ8A RAB11FIP3 CDKN2A ASF1B DUSP7 NUDT4 ZBTB7B NOL6 CDC23 STMN1 MAGI1 ERMP1
DPF3 HEATR3 HOXC13 NHEJ1 BTN2A1 ZMYND8 GCHFR ATP6V1B2 PKMYT1 STK24 CASR CLDN6 RRP1 KCNC2 NISCH SCN5A MAP2K2 PPP4R1 VPS72 MALT1 YAP1 CD82 CDA PROSER1 PLEKHA4
H2BC12 SLC25A14 CCR10 MED16 PEPD CYREN C11orf16 NRF1 MYCN HDAC1 EZH2 EPB41L2 PRPF4 HSD17B10 ACADVL LOC730227 PFDN1 HMGXB4 MET RNF11 USP6NL ARPP19 IK TRAF2 TNK1
ATMIN RPS15A BORCS8 TBC1D19 FAM53B FSTL3 TMEM243 LPAR1 RORA ARL6IP1 APPL1 GATA2 TRBC2 IBA57 FGF3 YJU2 DEXI TMEM177 R3HCC1 TRIM44 ATP9B ARHGEF1 ZNF282 CLTC UBTF
SLC14A2 PDE8A GRIK5 FIS1 PSME1 CRYZ ANKRD40 CFTR EDEM1 KDELR2 MOS TPI1 CASC3 TYROBP ACTR5 OSBPL8 PRPH ZNF589 ANAPC13 ATAD3A RAE1 CDK4 PTPRS STMN4 ZFP64
RANBP10 DCTN2 ITPR3 NEUROG3 ARHGEF11 PCDHB6 ARHGEF5 CFAP410 ITGB5 NPR2 SF3A3 CENPT ALKBH4 KRT33B MAPK8IP3 MTA1 HIGD1A RPS6 DSC3 RPN1 HIRIP3 TCF15 MLEC BID RCE1
PREP PCNA IP6K1 ADNP GTF2H3 CARS2 CNP KIF20B TMEM106B SETD1A LY6G6C GNS NRXN2 ARHGEF16 WDR6 USP48 GEMIN4 ARHGEF10L DR1 MICA GPR35 GSTCD ABL1 CR2 SEC24C
DNA2 KARS1 KRT23 TNMD PHKA1 CHST2 GPATCH3 ADGRL1 AKR1A1 NOL9 MEPCE APBA1 PACS2 STX7 HEBP1 LRCH1 INTS15 PSMG2 ZNF768 TTF1 TUFM MAP6D1 POU6F1 ARMCX5 TBKBP1
MBNL1 LAMP1 PGRMC1 MSRA LRRC47 SLC25A40 PLCG1 ZDHHC18 S100A6 BIRC5 PYCR1 MPZL2 SLC37A4 TMEM109 RENBP TCF3 BARX2 NAA38 ZNF276 CAST C3orf52 KCNH1 RSRC1 DENND4B LCAT
SEMA3G TAGLN SCP2 SLC49A3 SPHK2 RNASE4 EMC8 AHSP PRSS53 KMT5A NSUN5 ANKH UQCRC2 LHX5 UNC119 ARHGEF10 CYB561D2 GRAP2 MID1IP1 MAPRE2 PIN1P1 STK25 RWDD2A IFT46 PRKY
SDF4 SFSWAP ZNF215 NUP85 VPS13D MRPS34 ZNF205-AS1 PUM2 LRRC8E PFKFB2 FASLG RPS12 DUX1 LMX1B NUBP2 KCTD2 ARL5A E2F6 SDHB ABCC3 DCAF11 USF2 GSTP1 BAG4 KCNK7
LBR ETV7 MOSPD3 MAZ FOXP3 ADH7 TMEM39B SYNCRIP IFT122 SUN2 IKZF4 SLC29A3 SF3B3 TCF25 KDM4C TBPL1 CASZ1 UCKL1 AP2B1 DDX54 S100A13 CDCA3 HIP1R UBA7 SETD2

Gene set: NPBWR1 knockdown 96h HEPG2
